Organism: Homo sapiens
Source: Harmonizome dataset NIBR DRUG-seq U2OS MoA Box Gene Expression Profiles
Set type: drug perturbation
Association: gene-drug perturbation associations by differential expression of gene following drug perturbation
Measurement: gene expression by RNA-seq

Increased expression (47):
FKBP1A, CIB1, EIF4EBP1, UPP1, PGP, C12orf57, SERP1, RPL37, UCK2, VAPA, ATF4, ECI1, RPL31, DDIT4, PHGDH, SLC3A2, TRIB3, CHAC1, RUVBL1, SF3B6, NAA10, PRRX2, P4HTM, MDK, POLD2,
PFDN2, PYCR1, PCK2, SLC1A5, MRPL36, KRT81, RPS5, IMPDH2, NUPR1, CEBPB, IL18, BLVRB, MTHFD2, SESN2, ZNF593, CDC20, RPL11, SNU13, CORO1C, SLC25A21, UBC, IFRD2

Decreased expression (42):
CCDC167 EDN2 WNT11 DEPP1 APEX1 CXCL14 POTEF SRSF9 ZNF280D SOCS1 IFFO2 ACP2 SUGCT ATP6V0C SRSF6 MAB21L4 HBP1 PBDC1 TMEM45A RAB11FIP4 DGKD STMN1 ARHGAP31 DHRS2 MAGED1
CALM2 YPEL3 PCBP1 KCNMB4 ARL4C PDLIM1 TPM1 CDYL2 SUCO TLE2 SLC25A16 GON7 SLC27A3 DYNLL1 C6orf62 HNRNPA2B1 PRAME

Set: BB-28-MC54_10uM
Dose=10uM, GPBAR1 agonist targeting GPBAR1 (Novartis)
